Organism: Homo sapiens
Source: Harmonizome dataset Carcinogenome Chemical Perturbation Carcinogenicity Signatures
Set type: small molecule perturbation
Association: gene-small molecule perturbation associations by differential expression of gene following small molecule perturbation
Measurement: gene expression by L1000 assay

Increased expression (102):
HERC6, P4HTM, FCHO1, CCL2, RELB, HLA-DMA, RPL39L, LAGE3, BACE2, CHN1, ABCC5, HLA-DRA, DYNLT3, SRC, MAP7, CEP57, ETS1, TIAM1, SYNE2, INSIG1, OAS2, MYLK, GNAI1, OAS3, CEBPD,
IFIT1, NUP133, NFKBIE, CHMP6, IFI44L, RBM7, RIGI, KCNJ10, DCUN1D4, LCN2, SLC24A4, TRIM6-TRIM34, ZNF589, IKBKE, OAS1, OXCT1, IFIT2, GATA2, TRIM21, PLSCR1, LIMD1, PDE6B, LGALS13, RSAD2, DLX5,
ZNF510, SPATA31A3, IFI6, CRKL, POLR2I, IL19, CYCS, USH1C, RTP4, PARP1, IFI44, NAALADL1, CHRNA2, DDX10, NFATC4, OR2H1, ATRIP, FGF1, TAF1D, MSI1, MED17, EHMT1, ONECUT2, TPD52L2, TMEM9B,
SAMD9, OXT, DNAJC12, DDX60, PPIL6, IFI35, PEX11A, KDELR3, NTM, MIS18A, ADAMTS6, SIRT3, IFITM1, TFCP2L1, AOC1, ACAN, INSL6, NPY4R2, OASL, RBMS3, RNF34, CACNA1D, YWHAH, PSMD5, IFIT5,
GML, OR7A17

Decreased expression (52):
- ADI1 (acireductone dioxygenase 1)
- HMG20B (high mobility group 20B)
- NGRN (neugrin, neurite outgrowth associated)
- CCDC86 (coiled-coil domain containing 86)
- NUP85 (nucleoporin 85)
- TNIP1 (TNFAIP3 interacting protein 1)
- TARBP1 (tRNA guanosine 2 -O-methyltransferase TARBP1)
- IARS2 (isoleucyl-tRNA synthetase 2, mitochondrial)
- CAB39 (calcium binding protein 39)
- ST6GALNAC2 (ST6 N-acetylgalactosaminide alpha-2,6-sialyltransferase 2)
- COG2 (component of oligomeric golgi complex 2)
- CDC20 (cell division cycle 20)
- THAP11 (THAP domain containing 11)
- ATP6V1D (ATPase H+ transporting V1 subunit D)
- RGS2 (regulator of G protein signaling 2)
- COG4 (component of oligomeric golgi complex 4)
- YME1L1 (YME1 like 1 ATPase)
- TSEN2 (tRNA splicing endonuclease subunit 2)
- RFC2 (replication factor C subunit 2)
- TEX10 (testis expressed 10)
- CHIC2 (cysteine rich hydrophobic domain 2)
- SIRT7 (sirtuin 7)
- MUC6 (mucin 6, oligomeric mucus/gel-forming (gene/pseudogene))
- MRPS7 (mitochondrial ribosomal protein S7)
- SLC25A13 (solute carrier family 25 member 13)
- TSPAN14 (tetraspanin 14)
- UBE2O (ubiquitin conjugating enzyme E2 O)
- CNDP2 (carnosine dipeptidase 2)
- CHMP4B (charged multivesicular body protein 4B)
- WDR7 (WD repeat domain 7)
- LDHD (lactate dehydrogenase D)
- FKBP14 (FKBP prolyl isomerase 14)
- RAPGEFL1 (Rap guanine nucleotide exchange factor like 1)
- LLGL2 (LLGL scribble cell polarity complex component 2)
- SLC35F2 (solute carrier family 35 member F2)
- CLDN1 (claudin 1)
- HGS (hepatocyte growth factor-regulated tyrosine kinase substrate)
- KIF14 (kinesin family member 14)
- VPS37C (VPS37C subunit of ESCRT-I)
- CCL20 (C-C motif chemokine ligand 20)
- EIF3B (eukaryotic translation initiation factor 3 subunit B)
- LRRC47 (leucine rich repeat containing 47)
- UBE3C (ubiquitin protein ligase E3C)
- CRTAP (cartilage associated protein)
- SPATS2 (spermatogenesis associated serine rich 2)
- H2AB2 (H2A.B variant histone 2)
- NAT9 (N-acetyltransferase 9)
- OSTM1 (osteoclastogenesis associated transmembrane protein 1)
- GATB (glutamyl-tRNA amidotransferase subunit B)
- TLE1 (TLE family member 1, transcriptional corepressor)
- HSPA4L (heat shock protein family A (Hsp70) member 4 like)
- SLC4A2 (solute carrier family 4 member 2)

Set: CRCGN013_HEPG2_24H:I19
1h-1,2,3-benzotriazole 20.99 um perturbation at 24 h in HEPG2 (Carcinogenome)
